Organism: Homo sapiens
Source: Enrichr library L1000 Kinase and GPCR Perturbations
Set type: genes differentially expressed after knockdown, knockout, mutation or overexpression of the named gene
Resource: https://clue.io/

Up-regulated or higher (300):
A2M, ADAM15, ADAMTS13, ADAT1, AFF2, ANGEL1, ANP32A, ANTXR1, ANXA2P1, ANXA2P3, APH1A, ARHGEF15, ARHGEF40, ARL15, ASIP, ASPHD1, ATG3, B3GALT2, BAX, BMS1, BSG, C14orf93, C3orf36, C9ORF38, CABP2,
CACNA1G, CBLB, CCAR2, CCDC144A, CEND1, CES3, CFAP43, CHKB, CLDN14, CLEC7A, CLSTN3, CLTCL1, COL4A1, COL4A3, COQ9, CRHR1, CRHR2, CRYBB2, CSH2, CST4, CTAG2, CWF19L1, CYLC1, CYP17A1, DBF4B,
DCAF4, DCAF8, DELE1, DHX38, DIPK2B, DKFZP434A062, DNAJB5, DNAJC15, DOT1L, DPH5, DPYSL4, DRICH1, DYRK3, EEA1, EIF5A, EMC2, EMILIN2, EMSY, ENTPD1, EPB41L5, EPHB1, ERI2, EXOC2, FAM76A, FANCE,
FBXO21, FBXO3, FGD2, FGF16, FLAD1, FLT1, FN3K, FOXE3, FRMPD4, FXN, GABBR1, GABRA4, GALR1, GALT, GART, GCLC, GDAP1, GFI1, GJA3, GJB4, GK, GLI2, GLT8D2, GLYR1, GM2A,
GPATCH4, GPR50, GPT, GRIA1, GRID2, GRIN2A, GRIP2, GRM2, GTF3C5, H2BC3, H3-4, H4C13, HCG9, HERC4, HES1, HES2, HHEX, HMGN2, HPD, HROB, HSPA6, HTR4, ICAM5, IFNGR2, IKZF1,
IL10RB, IMMT, IMPG1, INE1, ITGA2B, IVD, KCNB2, KCNJ9, KCNQ1DN, KHSRP, KLHL22, KLK2, KMT2D, KRT9, KRTAP5-8, LIMK1, LINC00328, LOC100130354, LRRC40, LYN, MAP1A, MAP2K6, MAPK4, MED14, MED27,
MGP, MISP, MMP12, MMP17, MOB3B, MOGAT2, MORN1, MPZL2, MRPS18A, MSN, MTNR1B, MTRR, MYCNOS, MYH13, NDRG3, NECAB2, NECTIN1, NENF, NEU2, NEUROG1, NHERF4, NID1, NMUR1, NOS1, NOX1,
NR2C2, NR5A1, NRDE2, NTN3, NUDT21, OBSL1, OCLM, OCM2, OLFM1, OR5I1, ORC3, PCBP2, PCCA, PCDHB1, PDAP1, PDCD1, PDCD10, PEX5, PHKG2, PHLDA1, PICALM, PID1, PLA2R1, PMPCA, POLR3C,
PPP1R13B, PPP1R37, PRCP, PRDX2, PRIM2, PRKACA, PRKAR1B, PRKCI, PRKD1, PSG11, PSMB2, PTGER3, QTRT1, RAB33A, RAB9BP1, RAMP2, RANBP3, RASGRP2, RASGRP3, RCVRN, RIC3, RLN1, RNF2, RPS3A, RPS6KA6,
SARDH, SAXO6, SCAND2P, SCIN, SCN4A, SEC14L5, SECTM1, SH3GLB2, SHC1, SHOX, SLC12A6, SLC22A2, SLC25A16, SLC38A1, SLC4A3, SLC9A2, SOS2, SOX18, SPINT3, SQOR, STAU1, STMN2, SYNE3, TAF1C, TAL1,
TBC1D2B, TCF25, TCTN1, TERT, THAP3, THSD4, TJAP1, TLX2, TMEFF1, TMEM143, TMEM40, TMEM70, TNNT1, TNP2, TOMM70, TPR, TRAPPC9, TREH, TRIM46, TRIP11, TRMT13, TTC38, TUB, UCHL5, USB1,
VHL, VILL, WASHC5, WDR26, WDR7, WNT5A, XPNPEP2, XYLB, YWHAZ, ZBTB39, ZBTB44, ZBTB7B, ZKSCAN3, ZMAT4, ZNF195, ZNF197, ZNF211, ZNF235, ZNF41, ZNF440, ZNF562, ZNF665, ZNF771, ZSCAN18, ZSCAN26

Down-regulated or lower (300):
ABCA3, ABCB9, ABI1, ADAM20, ADGRE5, AGFG2, ALX1, AMDHD2, ANKS1A, AQP6, ARB2A, ASTN2, ATF6, ATG9A, ATP6AP1, ATP6AP2, ATP6V0E1, ATP6V1D, AURKC, BACE2, BCORL1, BMP1, BUD23, C1QB, C2CD2L,
C2orf42, CAD, CASP9, CBLL1, CBX5, CD300A, CD82, CDADC1, CDC25B, CDKL2, CFAP70, CFL1, CHST7, CLSTN1, CNTFR, COMMD9, CPLX2, CPS1-IT1, CSN3, CTRL, CTSE, CUEDC2, CYP1A2, CYP2R1, CYREN,
DAG1, DBP, DCLRE1B, DENND2D, DHX29, DHX57, DIAPH1, DPY19L1P1, DPY19L2P2, DRP2, DSN1, DSTYK, DVL1, E2F6, ECD, EDA2R, EEF1A1, EEF1G, EHD1, EIF1, EIF4ENIF1, ELF2, EMC1, ENO2, EP300,
ERC2-IT1, ESRRB, EXOC6B, FAM168B, FAM182B, FBRS, FEM1C, FOLR2, GALNT6, GCDH, GET1, GIGYF2, GINS3, GLP2R, GLS, GNAS, GNB2, GPX3, H3-3B, HAGH, HLA-A, HNRNPU, HOXA1, HPGD, HTR1F,
HYDIN, ICMT, IGHA1, IGHMBP2, IGHV5-78, IKBKE, IL33R, IMPDH1, INSL6, INTS5, IPCEF1, ITGB5, ITM2C, KCNC1, KCNE1, KCNJ12, KDM5B, KIAA0087, KIAA0485, KIF1C, KIN, KMT2A, KRT37, KRT84, LAIR2,
LGALS14, LOC100129250, LOC100286895, LTBP4, LTBR, LTC4S, LY6G5C, MACF1, MAD2L1, MALT1, MAST1, MELTF, MEN1, METTL25B, MGAT1, MGAT4A, MIA3, MIF, MINDY1, MINDY3, MKRN3, MRPL52, MRPL57, MSX1, MUC7,
NASP, NCKAP1, NDRG4, NEDD4L, NFKB2, NISCH, NKX2-8, NOL12, NR1H3, NR2F6, NRDC, NUDT18, NUDT7, NUMA1, NUP62CL, OR12D2, OR7E14P, OSGEPL1, OTUD7B, PACRG, PAX9, PEPD, PGD, PGM1, PIAS2,
PIGF, PIGG, PIGH, PIK3C3, PIMREG, PIP5K1C, PKD1, PLCH1, PLEC, PLEKHM2, PLPPR2, PLXNA3, PNP, POLD4, POLR2A, POU2F1, PPIA, PPP2R2A, PRPF18, PRSS3, PSMC3IP, PSME1, PTPN2, PVR, QPRT,
RAB28, RAB3D, RAB6A, RBMS2, RBMS3, REEP5, REPS1, RER1, RHOD, RNF113A, RNF185, ROM1, RPA1, RPL10L, RPL12, RPL19, RPL23A, RPL32, RPL34, RPP38, RPS13, RPS24, RPS27, RPS7, RRH,
RTN4, S100A3, SAC3D1, SACM1L, SCAMP2, SEC61A1, SEC61A2, SEC61G, SECISBP2, SEPTIN8, SETD3, SH2B1, SHFL, SIRT3, SKIC2, SLC14A2, SLC25A38, SLC25A40, SLC67A1-AS, SLC7A1, SLC9A1, SLC9D1, SNTG2, SNW1, SNX5,
SPDL1, SPEN, SPN, SPSB3, STAM, STAT1, STATH, STK11, STMN1, SUOX, TACC3, TARBP1, TASP1, TBX2, TCF15, TERF2IP, TFIP11, TIMELESS, TIMP3, TK2, TLE1, TLE3, TLE6, TLK1, TMEM131,
TMEM140, TMEM59L, TMOD3, TOPORS, TPT1, TRGV5, TRIM17, TRIM28, UCP3, URGCP, VPS4A, WDR1, WDR48, WWC3, WWOX, XPC, YME1L1, YTHDF1, ZCCHC8, ZDHHC14, ZDHHC6, ZHX3, ZNF3, ZNF408, ZNF76

Gene list: MERTK knockdown 96h HT29
